# CRCGN016_MCF10A.TP53.M_24H:L20

Organism: Homo sapiens
Source: Harmonizome dataset Carcinogenome Chemical Perturbation Carcinogenicity Signatures
Set type: small molecule perturbation
Association: gene-small molecule perturbation associations by differential expression of gene following small molecule perturbation
Measurement: gene expression by L1000 assay

atrazine 33.32 um perturbation at 24 h in MCF10A.TP53.M (Carcinogenome)

Increased expression (15):
ADO, STK10, MAMLD1, RPL39L, CCP110, KDM5D, CHIC2, DHRS2, DDX3Y, EIF1AY, HBA1, CASP2, RAB21, PRR7, PHC2

Decreased expression (7):
- NVL (nuclear VCP like)
- KDM5C (lysine demethylase 5C)
- CDK4 (cyclin dependent kinase 4)
- GRWD1 (glutamate rich WD repeat containing 1)
- UFM1 (ubiquitin fold modifier 1)
- SMC1A (structural maintenance of chromosomes 1A)
- TKT (transketolase)
